# CPC006 A549 24H-ski ii-40.0

Organism: Homo sapiens
Source: Enrichr library LINCS L1000 Chem Pert
Set type: genes differentially expressed after treatment with a drug or compound
Resource: https://clue.io/

Up-regulated or higher (66):
ACSBG1, ADCY2, ADD3, AHR, AK2, AKR1B1, ANKRD26, AP2S1, APEH, APOBR, ASIC2, ASRGL1, C2CD5, CA14, CBLL1, CCDC106, CCL18, CCL25, CCND2, CDH3, CDHR1, CENPM, CHRNG, CLN5, COL8A2,
COPZ1, CREB1, CRTAP, CYP2A6, CYP3A43, DAPK1, DBP, DCAF11, DDX19A, DNAH9, DNMT3L, EMC7, EOLA1, ERAP1, EZH1, FFAR2, FOXRED2, GAPVD1, GDI2, GPD2, GRID2, HCG9, HEMK1, HLF, HLTF,
HMGA2, HSD17B11, IKBKB, IKBKE, KRT5, MAGI1, OSBPL7, PDLIM1, PPARG, RFC5, RNF34, SLC5A6, SNCA, STX1A, TRIM13, UTP14A

Down-regulated or lower (58):
EGFR, JMJD6, DMPK, GUCY1A2, CD47, C2CD2, WASF3, MAPK13, CADM4, ALDH9A1, ATG3, PPID, NALF2, ARL1, HROB, FOLH1, DAXX, ALAD, FN1, AGGF1, AKIRIN2-AS1, GPLD1, DNAJC1, POP4, ZDHHC6,
CES3, DEGS1, CD86, CNIH1, EML3, ACO2, ARMC8, LHX1, STAT5B, TDRD3, ANKRD27, NR4A3, BABAM2, NRF1, GP6, CENPC, DLX4, ATP8B4, ESRRA, CLDN11, FERMT2, GPATCH3, LRRC41, EIF5A, ANKRD36BP2,
ADAMTS7, AP1S2, GRM1, BAD, CA12, CALU, ACTB, NENF
